Organism: Homo sapiens
Source: Enrichr library Sciplex Drug Perturbation Signatures 2025
Set type: genes differentially expressed after treatment with a drug or compound
Resource: https://jaspar.elixir.no/

Up-regulated or higher (500):
KLHL27, PAN3, NAV1, TANGO2, LETMD1, ARHGEF6, USP34, LGALS8, ZMYM2, ZBTB4, NCOA7, VPS13B, NEK9, POLR3G, ACYP2, SPIDR, TUBGCP5, PPARGC1B, CLEC16A, ZMYND8, IARS1, UTRN, AIG1, ADGRE2, N4BP2L2,
ABCA3, COP1, PIGL, PLCB1, TIMM29, TMEM164, INTS1, PLEKHM1, RNF130, DCBLD2, SLTM, ANAPC16, PDE3B, TAB3, XXYLT1, TMEM267, P2RX1, FAM241A, COMT, RFX7, FOXP1, ZEB2, EXOC6B, SIRT2, LRRC4B,
PHGDH, NFAT5, NME7, FLNB, RPLP0, ZNF43, COLGALT2, ASCC2, KCTD13, ITFG1, RNF41, USP8, ARHGEF2, MCM3AP, ARHGAP18, XRRA1, KATNIP, EIF2B3, MICU1, ZNF804B, QTMAN, SENP6, RCSD1, NEMF, BUB1,
ZC3H8, PPP2CB, HMBOX1, DNAH8, GIPC1, SLC6A6, FAF1, AKAP12, MEF2C, WNK1, PSMA1, ARHGAP21, UBAP1, PNISR, SAMD4A, HSPA9, IQGAP1, FCHSD2, NIBAN1, SLC25A16, SLC35D4, PTBP2, PPM1H, INTS7, STON2,
BMP2K, DEPDC5, SLC38A6, BCR, RAD51B, SDCCAG8, GABRE, TOP6BL, RCOR3, MPG, ST3GAL3, FLOT2, ACSS2, FLT1, STK24, MBNL2, MAP7, VAV1, ATF5, MBD5, SLC7A11, IKBIP, DNAAF9, PHC3, ANKRD27,
USP37, SWI5, EXOC6, RPL13A, AVL9, IDH1, CEP192, ANO10, MTHFD1L, CPEB1, SMARCC2, FGF13, URI1, ZBTB20, CUL5, SERP1, WARS1, VPS13C, RPAP2, TULP3, ATXN7L1, XRCC2, CCDC91, CHCHD3, GALM,
MCAM, RAP1B, NBAS, ANKRD28, TBC1D20, GDF15, ASPM, MAP2K5, BCAS3, CEP350, EPB41L2, SMURF1, R3HDM1, LMO2, FAM193A, PLEC, TUG1, DPP8, DENND1A, MYO1D, FGD6, ARFGEF2, VTI1A, PIF1, AKR1C3,
RASA2, DDX39B, EZR, HERC2, PRKAR1B, OSBPL6, BABAM2, CSTF3, LRP5, MECP2, BICD1, SPPL3, FBXL17, CMAS, CMC2, ITGA2B, LRBA, ACAD9, ATP6V0E1, RPS6KC1, PIGC, FARS2, PFKP, STX5, RAB11FIP3,
ANP32A, ASCC1, SLC38A2, PRR16, DPYS, ABI2, LCORL, PRKCB, ASAP1, GATA2, PPP1R12B, CDC42BPA, URGCP, GNGT1, SLF2, FHIT, GFPT1, EPHX2, ZFAND3, SIPA1L1, SLC25A15, NAP1L4, ZFAND6, GAD1, MLLT10,
TTC7B, ZFPM1, TFCP2, CARD11, HERC1, SLC25A12, CPPED1, TTC28, HIP1, AHI1, PCM1, MAML2, RBBP8, SLC38A1, UBE2D2, FER, MFSD2B, ATF7IP2, MYO3B, ENOSF1, ZFR, SLA2, AP1S2, UQCC1, UQCRC1,
SNAP29, CUX1, TSG101, RBM20, FYN, PKIB, EXPH5, SEL1L, B4GALT5, FASTKD1, MANBA, FNDC3B, ZNF445, GPATCH8, NMNAT1, FBXO42, SPTBN1, TANK, NVL, CBFB, NUDCD3, ITPA, ADAMTS3, TRIP11, MARK3,
YTHDF2, RILPL1, ERGIC1, MYO19, TMEM217, SNX29, XYLB, PPP1R16B, DNAH14, OGDH, PDS5A, ARID1B, CCDC138, TRIM25, ATP2A3, MED27, LIN28B, ZKSCAN5, CREM, TAF15, DENR, LRCH3, FPR3, RBBP6, NPC1,
DMTF1, MTM1, PTK2, EPM2AIP1, FAM120B, ACSM3, MARK4, WDR7, PIK3CA, NCOA6, FDXR, CLASP2, RPS21, TMEM120B, USP24, PCSK6, LRPPRC, UBC, LONP1, KDM4C, YARS1, TRIP4, WDSUB1, MMP12, TBCA,
ZNF195, PROS1, DHX29, PSAT1, WDR70, TRAPPC9, ACSL4, MED13, ANKRD23, TBC1D5, PRKCSH, SH2B3, EML2, RSRP1, CFAP70, CYB5B, DMD, KCTD11, KIAA0319L, PRKN, SAMSN1, PEX6, PDE4D, SPATS2, PLEKHA2,
CRPPA, ARHGAP15, OR2AT4, STAU2, ZKSCAN1, KDELR2, SECISBP2L, DYNLL1, SLC25A13, SERPINB9, ARFGEF1, VPS54, TM7SF3, WDPCP, SIRAL2, PIAS1, ZNF791, ATG7, PPM1E, GSE1, ANK3, PDSS1, ANKHD1-EIF4EBP3, AARS1, PHF21A,
LAMP1, NDUFS1, NDUFV1, FLOT1, PCDH9, SASH1, NAPG, SCLT1, YJU2B, RNF215, CLIP2, DTNBP1, ANKIB1, PCCA, ANXA11, ST6GAL1, STAT5B, RELN, ITM2C, SPIRE1, TMEM108, PIK3CB, MAP3K5, KIAA1328, MCF2L2,
DDIT4, SOD2, LNPEP, GCN1, RPL37, TANC2, ENSA, VAPA, RBL1, SRPK2, DYM, PACS1, RPL31, CLNS1A, NRIP1, SMYD3, PLAGL1, CLYBL, SLC44A5, ERCC1, SIMC1, GAB2, PRPSAP1, ZYG11B, KIAA0513,
EMID1, PI4KA, GRB10, CDK6, MYO1E, BCL2L13, FERMT3, NSMCE2, KLHL22, MARCHF3, PIAS2, BIRC6, PTPN7, NCOA3, TRPC1, ZNF706, SLCO2B1, DMXL2, EEF2K, CASS4, SEPTIN6, ABHD2, DIP2B, SLC19A1, ZBTB35,
PTEN, HDAC8, XKR3, FCHO1, ADGRB3, STXBP5, COA1, ARL8B, GRIK1, PRIM2, CPED1, DCAF6, CHD1L, SCAND3, DOCK11, LRRC8B, NFATC3, SATB2, POLR1B, ADGRV1, AEBP2, ATF7IP, DENND1B, SRSF4, CHD4,
AFG1L, SLC35F2, ABL1, ELMOD3, TRPS1, APTX, TPX2, F8, HP1BP3, RPRD2, ALKBH8, SETD5, GGNBP2, ESRRA, ASH2L, ARHGAP24, RAB27B, COX8A, PNKD, NOL3, LRRC61, SDHB, GPC5, YIF1B, ABHD18

Down-regulated or lower (498):
AAK1, AATF, ABCC5, ABCF1, ACBD3, ACTN4, ADAM17, AFG3L2, AK1, AKAP1, AKAP8L, ANK1, ANP32B, ANTXR2, AP2B1, AP3B1, APLP2, APOC1, APRT, ARHGAP6, ARID2, ARID3A, ARL15, ATAD3B, ATP1A4,
ATP1B3, ATP2C1, ATP5MC2, ATXN2, BACH2, BAZ1A, BAZ2A, BPTF, BRAF, BSG, BTN3A3, BZW2, CA8, CALN1, CALR, CALU, CAVIN1, CCDC47, CCDC6, CCND3, CCNY, CCSER2, CCT3, CCT5, CD164,
CD2AP, CDC14A, CDC45, CDK13, CDK17, CDKAL1, CELF1, CENPE, CEP85, CEP85L, CERS6, CERT1, CFAP161, CFAP97, CHD8, CHPT1, CHST11, CKAP5, CLTC, CMSS1, CMTM4, CNKSR3, CNOT4, CNST, CNTRL,
COPB1, CRADD, CSE1L, CSNK2A2, CTBP2, CTCF, CTCFL, CTR9, DCHS2, DCTN4, DDX10, DEK, DFFA, DGCR2, DGKD, DHDDS, DHX9, DIAPH1, DLG1, DNAJC5, DSG2, DYNC1H1, EEF2, EIF2AK1, EIF3B,
EIF3J, EIF4G1, EIF4G3, EIF5B, ELOVL5, EML4, ENO1, EP300, EP400, EPB41, ERI1, ERI3, ERMAP, ETF1, EXO1, F2RL3, FAM117B, FAM135A, FAM168A, FAM178B, FAM222B, FANCI, FBXL13, FBXO34, FBXW7,
FDPS, FOXN2, FTL, FUCA2, FUS, FYCO1, G3BP2, GAPDH, GART, GATAD2A, GBE1, GCLM, GDI2, GDNF, GEMIN5, GFM1, GGT7, GK5, GLG1, GLUL, GMPR, GNAQ, GNB1, GNPDA1, GOLIM4,
GPATCH4, GRB2, GRK3, GTF2F2, GULP1, H1-2, H2AC6, H2BC8, HBE1, HBG1, HBG2, HBS1L, HEATR1, HECTD1, HELZ, HIC2, HLA-E, HM13, HMGA1, HNRNPA2B1, HNRNPA3, HNRNPD, HNRNPF, HNRNPR, HNRNPU,
HS2ST1, HSP90AA1, HSP90AB1, HSP90B1, HSPA4, HSPA5, ICE1, IDI1, IGF2BP1, IGF2BP2, IGF2R, ILF3, ILRUN, INSIG1, IPO7, ISYNA1, ITCH, ITGB1, KANSL1, KAT6B, KATNBL1, KDM2A, KDM5B, KHSRP, KIDINS220,
KIF21A, KLHDC10, KMT2C, KMT2E, KPNA4, KPNA6, KPNB1, KRI1, KRT18, KRT8, KYAT3, LARP1, LARP4, LDLR, LDLRAD3, LIMA1, LIMS1, LIN52, LIN9, LOC112694756, LRIF1, LTBP1, LUZP1, LYRM7, MACF1,
MAML1, MAN1A1, MAN1A2, MAP1B, MAP4, MAP4K3, MAPK8, MARCHF6, MAST2, MBD4, MBOAT2, MCEE, MCM7, MCU, MDN1, MED13L, MED15, MEIS2, MFGE8, MFN2, MGAT5, MIA3, MICU2, MINDY2, MITF,
MKNK2, MLXIP, MOB1B, MON2, MORF4L2, MPZL1, MRPL13, MTIF2, MTREX, MUSK, MYH10, MYO18A, MYO18B, NAA25, NAP1L1, NEDD4L, NFKB1, NFXL1, NGLY1, NMU, NPLOC4, NR6A1, NRDC, NRF1, NSD2,
NSRP1, NUCKS1, NUMB, NUP153, NUP160, NUP214, NUSAP1, OAZ1, ORAI2, OSBPL3, OSBPL8, P4HA1, P4HB, PA2G4, PABPC1, PARN, PDIA3, PDIA4, PDIA6, PDSS2, PEAK1, PGK1, PHF3, PHIP, PIBF1,
PICALM, PIP4K2A, PITPNA, PKD1, PKN2, POLR1A, POLR2B, POLR3A, POU2F1, PPIB, PPIL2, PPP1R9B, PPP3CB, PRAME, PRC1, PRKAA1, PRKCI, PRKDC, PRKX, PROC, PRP4K, PRPF40A, PRR14L, PRRC2A, PRRC2C,
PSMB7, PSMD1, PSMD14, PSME4, PTBP1, PTBP3, PTGES2, PTP4A2, RAB10, RAB11FIP1, RAB28, RAB33B, RABGAP1L, RABL6, RAPGEF2, RB1CC1, RBBP4, RBBP5, RBM19, RCC1, RCC2, REPS1, RFC2, RFWD3, RHAG,
RHBDD1, RIPOR3, RNASE3, RNF138, RNF168, RNF169, RNF217, RORA, RPL15, RPL35, RPL8, RPLP2, RPS20, RPS3, RPS5, RPS6, RPS8, RPSA, RRAS2, RRP1B, RSF1, RUNX1, SAMD8, SCAF4, SCD,
SCFD2, SCMH1, SCN9A, SEC24D, SEC31A, SELENOI, SENP5, SERBP1, SET, SETD2, SF3A3, SF3B2, SGMS1, SIK3, SKA2, SKIC3, SLC16A1, SLC30A5, SLC71A2, SLC9A1, SMAD3, SMARCA4, SMARCC1, SMC1A, SMC4,
SMCHD1, SMG1, SND1, SNX25, SON, SORT1, SOS1, SOX6, SPECC1, SPOP, SQLE, SRMS, SRP72, SRRM1, SRRM2, SSB, SSBP2, SSBP3, SSR3, SSX2IP, STAM, STK38, STT3B, SUN1, SUPT3H,
SUPT6H, SUSD1, TAF1D, TAF3, TAF4B, TAOK3, TBL1XR1, TCF3, TFDP2, TFRC, TGFBR3, TGOLN2, THRAP3, TIMP1, TMCC1, TMEM209, TMOD1, TMPO, TNKS, TNPO2, TNRC18, TNRC6B, TOP2B, TOX4, TPI1,
TPR, TPST2, TRIM24, TRNAU1AP, TSPAN14, TTC1, TTC3, TUBB, TUT4, TXNRD1, UBAC1, UBAC2, UBAP2, UBE3A, UBE4B, UBN1, UBR3, UBR4, UBTF, USO1, USP36, USP42, USP48, USP6NL, USP9X,
UTP4, VCL, VCP, VMP1, VPS13A, VPS13D, VWDE, WAC, WASF2, WRN, WWC2, YTHDC2, YWHAB, YY1, YY1AP1, ZC3H7A, ZCCHC7, ZFPM2, ZNF106, ZNF124, ZNF207, ZNF804A, ZYG11A

Gene set: K562 MOMELOTINIB 10UM 24H
